Organism: Homo sapiens
Source: Harmonizome dataset Carcinogenome Chemical Perturbation Carcinogenicity Signatures
Set type: small molecule perturbation
Association: gene-small molecule perturbation associations by differential expression of gene following small molecule perturbation
Measurement: gene expression by L1000 assay

Increased expression (28):
- MAP7 (microtubule associated protein 7)
- INPP4B (inositol polyphosphate-4-phosphatase type II B)
- CIAO3 (cytosolic iron-sulfur assembly component 3)
- MYLK (myosin light chain kinase)
- NUDT9 (nudix hydrolase 9)
- CARMIL1 (capping protein regulator and myosin 1 linker 1)
- AMDHD2 (amidohydrolase domain containing 2)
- C2CD2 (C2 calcium dependent domain containing 2)
- IKBKE (inhibitor of nuclear factor kappa B kinase subunit epsilon)
- PLS1 (plastin 1)
- GATA3 (GATA binding protein 3)
- LOC122526780 (uncharacterized LOC122526780)
- EPHA3 (EPH receptor A3)
- PRR15L (proline rich 15 like)
- DIPK1A (divergent protein kinase domain 1A)
- DYRK3 (dual specificity tyrosine phosphorylation regulated kinase 3)
- ABCC5 (ATP binding cassette subfamily C member 5)
- CHN1 (chimerin 1)
- CASP10 (caspase 10)
- C4A (complement C4A (Chido/Rodgers blood group))
- EVL (Enah/Vasp-like)
- KLHL1 (kelch like family member 1)
- TMEM268 (transmembrane protein 268)
- NUP93 (nucleoporin 93)
- PKD2L1 (polycystin 2 like 1, transient receptor potential cation channel)
- BIRC2 (baculoviral IAP repeat containing 2)
- CEMIP2 (cell migration inducing hyaluronidase 2)
- APOBEC1 (apolipoprotein B mRNA editing enzyme catalytic subunit 1)

Decreased expression (20):
SLC7A5, VAT1, LDHD, CDC20, ST6GALNAC2, PLK1, CCNB1, MAPK13, TARBP1, PEG10, GNAS, HMG20B, NVL, PCNA, EPHX1, PORCN, EIF5, UBE2S, ADI1, CTNNAL1

Gene list: CRCGN014_HEPG2_24H:F09
cyclohexanone 41.6 um perturbation at 24 h in HEPG2 (Carcinogenome)
